Silenced gene: SMIM7
Species: Homo sapiens
Database: CM4AI KOLF21J CRISPRi Gene Perturbation Atlas, Harmonizome

Up-regulated genes (233):
CDK20 RPS27L ETV3L KLK11 ICAM5 NDST4 DDX53 SIX1 NACA2 CA1 VWF GCOM1 UPK1A VPS4B CXorf58 VWA3B WDR83 TAPBPL SOX1 CSF1 MRPL40 TRIM45 DPEP2 PARVG LANCL3
ARMCX5-GPRASP2 GOLGA6A FAM78A CD34 HLCS OTOP3 CYP4A11 TMEM176A HSPA1L GALNT5 ERFL SPDYE6 FGF8 NPIPA8 GLYR1 APOLD1 ADIRF ZDHHC11 TMPPE CACNG8 TRIM59 UTS2B C4orf51 TAS2R42 MDFIC
ISLR CTRL SKOR1 HOOK3 MS4A6E TP53I3 FABP12 OR7C1 PTGER1 ACR PCDHB12 CRYAB ZNF583 ALAS2 LY6L SH3TC2 ACADL CAPN12 PEAR1 GLRA1 KRTAP10-2 HPGD IL11RA ACTA1 ANO7
MSANTD1 LMOD2 KLHDC1 MYO16 PSPN NTRK1 OIT3 ASB14 GPR68 CAMK2B NR4A3 RP1L1 CPLANE1 MACROD2 NRG2 C2orf66 BHMT MKRN3 MTA3 LRRC14B SOHLH1 NRROS HEYL BLNK PHEX
ZNF420 RLBP1 HLA-DOB ALDH3B1 DRC7 GALR3 PLGLB1 SVOP PPP4R3B ARHGEF35 AXDND1 PXMP4 HTR2B ANKRD55 RPL22L1 LXN TBX1 ARFIP1 PADI2 MTMR11 MAGEA12 ARMCX6 S100B KLRF1 FAM9C
FAM24B ADAMTSL2 SDR16C5 ABO EXTL1 DCST1 PCDHGB1 NHLH1 SERPINE1 TTC29 CGB7 ADGB RNF183 SPINK1 PF4V1 UTP18 GYPB NAF1 TAF15 ASMT PPM1H SETD5 CRYGA SLC13A5 NYX
ZNHIT1 ALOXE3 NOX1 AKR1C2 TBX22 FGFBP2 TMEM88 TMEM212 NUCB1 LOXL4 TRMT11 SLC17A3 PLCH2 ALG6 NPR3 FOLR1 TTLL8 C1orf146 ANXA2R MRC1 LEKR1 GSR RFX7 ALG10 OR10A2
MYMK HEPN1 ABCB11 LACTB2 HAS1 QRFP TSNAX CSNK2A3 CD300LF FOXC1 GIPC3 ITGBL1 ZNF441 WAS BCO1 CFHR3 CIMAP1D ADAM21 MAPK11 HEATR3 UNC5CL TNNI1 SLC66A2 GNA13 KRT86
IL37 ITIH6 GPD2 PLEKHG2 DHFR2 ASIC4 TAL2 DCAF12L2 HIC1 GALNTL5 TERB1 CSPG5 BCAS1 CTSS LMNTD1 ZNF780A CPN2 RNF113B PARP15 MICU3 GRIN1 OR5A2 CPHXL OLFM4 CATSPERZ
AJUBA ARID5A LIMD2 CEBPA GRAPL LRRC36 UST PTPN22
